Olaparib
Homo sapiens, Harmonizome dataset DeepCoverMOA Drug Mechanisms of Action

A member of the class of N-acylpiperazines obtained by formal condensation of the carboxy group of 2-fluoro-5-[(4-oxo-3,4-dihydrophthalazin-1-yl)methyl]benzoic acid with the free amino group of N-(cyclpropylcarbonyl)piperazine. (Chemical Entities of Biological Interest Ontology, CHEBI_83766)

Link: https://pubchem.ncbi.nlm.nih.gov/compound/23725625
Set type: drug perturbation
Association: gene-small molecule associations by differential expression of gene following small molecule perturbation
Measurement: protein expression by mass spectrometry

High expression (99):
- KMT2B (lysine methyltransferase 2B)
- SMTN (smoothelin)
- RNF146 (ring finger protein 146)
- PTPRB (protein tyrosine phosphatase receptor type B)
- NR1D2 (nuclear receptor subfamily 1 group D member 2)
- GDF15 (growth differentiation factor 15)
- TROAP (trophinin associated protein)
- TNKS2 (tankyrase 2)
- AURKA (aurora kinase A)
- CCNB1 (cyclin B1)
- TEN1 (TEN1 subunit of CST complex)
- ANLN (anillin, actin binding protein)
- ZNF175 (zinc finger protein 175)
- SGO1 (shugoshin 1)
- SLC39A11 (solute carrier family 39 member 11)
- SGO2 (shugoshin 2)
- SULF2 (sulfatase 2)
- TPX2 (TPX2 microtubule nucleation factor)
- CCNA1 (cyclin A1)
- PLEKHH2 (pleckstrin homology, MyTH4 and FERM domain containing H2)
- NUSAP1 (nucleolar and spindle associated protein 1)
- CKAP2 (cytoskeleton associated protein 2)
- CCNA2 (cyclin A2)
- CENPF (centromere protein F)
- INCENP (inner centromere protein)
- ATXN1L (ataxin 1 like)
- BLZF1 (basic leucine zipper nuclear factor 1)
- PRC1 (protein regulator of cytokinesis 1)
- CDCA3 (cell division cycle associated 3)
- CKM (creatine kinase, M-type)
- CDKN1A (cyclin dependent kinase inhibitor 1A)
- PHLDA3 (pleckstrin homology like domain family A member 3)
- MARCHF7 (membrane associated ring-CH-type finger 7)
- KIF20A (kinesin family member 20A)
- GTSE1 (G2 and S-phase expressed 1)
- AURKB (aurora kinase B)
- PLEKHG6 (pleckstrin homology and RhoGEF domain containing G6)
- HMMR (hyaluronan mediated motility receptor)
- PIMREG (PICALM interacting mitotic regulator)
- TP53 (tumor protein p53)
- TOP2A (DNA topoisomerase II alpha)
- TNFRSF6B (TNF receptor superfamily member 6b)
- KIF18B (kinesin family member 18B)
- MED30 (mediator complex subunit 30)
- PMS2 (PMS1 homolog 2, mismatch repair system component)
- CKAP2L (cytoskeleton associated protein 2L)
- RPL26 (ribosomal protein L26)
- PLK1 (polo like kinase 1)
- MNT (MAX network transcriptional repressor)
- OSBPL7 (oxysterol binding protein like 7)
- HNRNPK (heterogeneous nuclear ribonucleoprotein K)
- ZNF483 (zinc finger protein 483)
- ALG10B (ALG10 alpha-1,2-glucosyltransferase B)
- SACK1D (scaffolding CK1 anchoring protein D)
- CDCA5 (cell division cycle associated 5)
- CDCA8 (cell division cycle associated 8)
- ST6GALNAC4 (ST6 N-acetylgalactosaminide alpha-2,6-sialyltransferase 4)
- SEPTIN4 (septin 4)
- PTTG1 (PTTG1 regulator of sister chromatid separation, securin)
- SASS6 (SAS-6 centriolar assembly protein)
- FDXR (ferredoxin reductase)
- KIF18A (kinesin family member 18A)
- KIFC1 (kinesin family member C1)
- FAS (Fas cell surface death receptor)
- GALNT5 (polypeptide N-acetylgalactosaminyltransferase 5)
- DDB2 (damage specific DNA binding protein 2)
- ESYT2 (extended synaptotagmin 2)
- LRRC58 (leucine rich repeat containing 58)
- SUMO2 (small ubiquitin like modifier 2)
- TP53I3 (tumor protein p53 inducible protein 3)
- TACC3 (transforming acidic coiled-coil containing protein 3)
- CDC20 (cell division cycle 20)
- PRR11 (proline rich 11)
- RACGAP1 (Rac GTPase activating protein 1)
- CCNB2 (cyclin B2)
- HAS3 (hyaluronan synthase 3)
- UBE2C (ubiquitin conjugating enzyme E2 C)
- ATE1 (arginyltransferase 1)
- DLGAP5 (DLG associated protein 5)
- PTPN18 (protein tyrosine phosphatase non-receptor type 18)
- KIF2C (kinesin family member 2C)
- TNFSF9 (TNF superfamily member 9)
- RALGAPA2 (Ral GTPase activating protein catalytic subunit alpha 2)
- AMOTL2 (angiomotin like 2)
- FGD1 (FYVE, RhoGEF and PH domain containing 1)
- KIF11 (kinesin family member 11)
- ALDH1A3 (aldehyde dehydrogenase 1 family member A3)
- TDG (thymine DNA glycosylase)
- MDM2 (MDM2 proto-oncogene)
- ARHGAP19 (Rho GTPase activating protein 19)
- FOXM1 (forkhead box M1)
- CDCA2 (cell division cycle associated 2)
- BTBD8 (BTB domain containing 8)
- CASC3 (CASC3 exon junction complex subunit)
- SARDH (sarcosine dehydrogenase)
- DYNC2LI1 (dynein cytoplasmic 2 light intermediate chain 1)
- IER5 (immediate early response 5)
- RNFT2 (ring finger protein, transmembrane 2)
- KIF20B (kinesin family member 20B)

Low expression (100):
- EGR1 (early growth response 1)
- E2F8 (E2F transcription factor 8)
- TRIB3 (tribbles pseudokinase 3)
- PIP (prolactin induced protein)
- MYO1G (myosin IG)
- TPGS2 (tubulin polyglutamylase complex subunit 2)
- CHSY3 (chondroitin sulfate synthase 3)
- C9orf40 (chromosome 9 open reading frame 40)
- H2AC21 (H2A clustered histone 21)
- LRRC46 (leucine rich repeat containing 46)
- ZCCHC24 (zinc finger CCHC-type containing 24)
- MT1F (metallothionein 1F)
- CRTC3 (CREB regulated transcription coactivator 3)
- CCDC170 (coiled-coil domain containing 170)
- MPHOSPH9 (M-phase phosphoprotein 9)
- PTPRU (protein tyrosine phosphatase receptor type U)
- MT2A (metallothionein 2A)
- APOE (apolipoprotein E)
- CARD8 (caspase recruitment domain family member 8)
- SH3RF2 (SH3 domain containing ring finger 2)
- DDX60L (DExD/H-box 60 like)
- TMEM40 (transmembrane protein 40)
- VIM (vimentin)
- PIP5K1C (phosphatidylinositol-4-phosphate 5-kinase type 1 gamma)
- ZNF655 (zinc finger protein 655)
- FAM111B (FAM111 trypsin like peptidase B)
- AARS1 (alanyl-tRNA synthetase 1)
- ZNF711 (ZFX family zinc finger ZNF711)
- JUN (Jun proto-oncogene, AP-1 transcription factor subunit)
- POLR3K (RNA polymerase III subunit K)
- KLF13 (KLF transcription factor 13)
- DDIT4 (DNA damage inducible transcript 4)
- ORC1 (origin recognition complex subunit 1)
- CLGN (calmegin)
- HEMK1 (HemK methyltransferase 1, mitochondrial release factors N(5)-glutamine)
- SOCS7 (suppressor of cytokine signaling 7)
- MOCS1 (molybdenum cofactor synthesis 1)
- VDR (vitamin D receptor)
- YAF2 (YY1 associated factor 2)
- MIIP (migration and invasion inhibitory protein)
- ZNF22 (zinc finger protein 22)
- MUC16 (mucin 16, cell surface associated)
- PRICKLE3 (prickle planar cell polarity protein 3)
- ZNF250 (zinc finger protein 250)
- FAAP24 (FA core complex associated protein 24)
- PEF1 (penta-EF-hand domain containing 1)
- PPCDC (phosphopantothenoylcysteine decarboxylase)
- CEBPB (CCAAT enhancer binding protein beta)
- DCLRE1A (DNA cross-link repair 1A)
- CDC37 (cell division cycle 37, HSP90 cochaperone)
- DNASE1L1 (deoxyribonuclease 1 like 1)
- ZBED5 (zinc finger BED-type containing 5)
- SEMG2 (semenogelin 2)
- ZBED6 (zinc finger BED-type containing 6)
- ABCA7 (ATP binding cassette subfamily A member 7)
- H1-2 (H1.2 linker histone, cluster member)
- CDKN1B (cyclin dependent kinase inhibitor 1B)
- N4BP3 (NEDD4 binding protein 3)
- LMF1 (lipase maturation factor 1)
- ARHGAP28 (Rho GTPase activating protein 28)
- DMGDH (dimethylglycine dehydrogenase)
- PIK3C2B (phosphatidylinositol-4-phosphate 3-kinase catalytic subunit type 2 beta)
- MT1X (metallothionein 1X)
- WSB2 (WD repeat and SOCS box containing 2)
- SDCCAG8 (SHH signaling and ciliogenesis regulator SDCCAG8)
- GRID1 (glutamate ionotropic receptor delta type subunit 1)
- SATB2 (SATB homeobox 2)
- CCND3 (cyclin D3)
- TFPI (tissue factor pathway inhibitor)
- MYO15B (myosin XVB)
- NFYB (nuclear transcription factor Y subunit beta)
- ENOX2 (ecto-NOX disulfide-thiol exchanger 2)
- FZD1 (frizzled class receptor 1)
- LARP6 (La ribonucleoprotein 6, translational regulator)
- LCP1 (lymphocyte cytosolic protein 1)
- TANGO2 (transport and golgi organization 2 homolog)
- ODC1 (ornithine decarboxylase 1)
- B3GALNT1 (beta-1,3-N-acetylgalactosaminyltransferase 1 (Globoside blood group))
- KMT5C (lysine methyltransferase 5C)
- INHBA (inhibin subunit beta A)
- HOXA9 (homeobox A9)
- PRKAA2 (protein kinase AMP-activated catalytic subunit alpha 2)
- CREG1 (cellular repressor of E1A stimulated genes 1)
- RNF126 (ring finger protein 126)
- UNG (uracil DNA glycosylase)
- PCNX1 (pecanex 1)
- TCHP (trichoplein keratin filament binding)
- ALKBH5 (alkB homolog 5, RNA demethylase)
- WIPI1 (WD repeat domain, phosphoinositide interacting 1)
- GLI2 (GLI family zinc finger 2)
- FAM20C (FAM20C golgi associated secretory pathway kinase)
- NDFIP1 (Nedd4 family interacting protein 1)
- KMT5B (lysine methyltransferase 5B)
- MBNL2 (muscleblind like splicing regulator 2)
- MSLN (mesothelin)
- TSPAN5 (tetraspanin 5)
- SDC4 (syndecan 4)
- FRY (FRY microtubule binding protein)
- NR1D1 (nuclear receptor subfamily 1 group D member 1)
- TNFRSF1A (TNF receptor superfamily member 1A)
